# Rucaparib (phosphate)_AsPC-1

Organism: Homo sapiens
Source: Harmonizome dataset Tahoe Therapeutics Tahoe 100M Perturbation Atlas
Set type: drug perturbation
Association: gene-drug perturbation associations by differential expression of gene following drug perturbation
Measurement: gene expression by RNA-seq

Rucaparib (phosphate) perturbation in AsPC-1 cell line (Tahoe Therapeutics)

Increased expression (100):
FLNB, LAMB3, MBOAT2, FTH1, MAP4K4, AKAP12, ITGA2, UBA6, SMURF1, EFNA5, NDRG1, APLP2, DHRS9, RALGPS2, PTPN12, GBE1, TPM3, PPARD, AHNAK, PARD3, MCL1, FMNL2, SLC2A1, MXD1, GLS2,
ASAP2, DOCK5, PDLIM5, HMGA2, GPRC5A, ARPC1B, APBB2, IGFBP3, MACF1, ATP2B4, SLMAP, SACK1A, FOSL1, CLMP, RCOR1, KIRREL1, ABTB2, ITGB1, GRB10, MSN, THSD4, SLC35F3, SERTAD2, PLEC, PITPNC1,
HSPA8, ERRFI1, RPL37A, AKAP13, ABTB3, RPS3, ASAP1, CHST11, RPS12, PSD3, CEACAM5, CAPRIN2, SEMA3B, DCBLD2, BCAR3, VEZT, ATP13A3, DSPP, UPP1, NCOR2, ZSWIM6, RASAL2, RAPH1, LAMC2, RTN4,
RPS8, MPRIP, PELI1, BNIP3L, HNRNPA2B1, MYO5B, FAM13A, FGD6, FUT8, PABPC1, BIRC6, RNASE1, KMT2C, ITPR3, SBF2, PTPRF, SPATS2L, PARD6B, GREB1L, MAML2, TGM2, TRRAP, OSMR, EEF2, EPHA2

Decreased expression (100):
TMSB10, VIM, PTMA, EMP1, S100A10, GAPDH, LMO7, CD55, ARPC1A, HMGA1, HSPA5, PTPRR, EZR, YWHAZ, TPT1, LOC112694756, EIF1, TXNRD1, ARL6IP1, VCAN, RAD21, SQSTM1, UBC, TAX1BP1, VDAC1,
TM4SF1, RPLP1, RRBP1, RPS24, GCC2, KDM3A, MYOF, LDHA, S100A4, HDLBP, PGK1, FTL, TAF1D, ARHGAP42, RBM39, LAMA4, AKAP9, TAOK3, GOLGA4, TXNIP, UBE2I, S100A6, FAM107B, SCD, UBE2B,
PERP, PNRC1, RPL31, ARPC2, LMNA, VCL, MINDY2, ARF1, KRT19, RAB2A, SF3B2, GOLGB1, KRT18, LY6E, IER3, MARCKS, CLIP2, TRA2A, ACBD3, HNRNPH1, RAB1A, FOS, RPS20, SLC20A1, GNAS,
SLC38A2, SP100, COPB1, BRIP1, COL17A1, NOP58, IQGAP1, NT5C3A, PLEKHA1, HBP1, ARIH1, DSTN, NPR2, PJA2, HNRNPU, MYL12B, APAF1, NFE2L2, MAP3K2, CALM2, ANKHD1, ESYT2, HSPD1, RBM25, SEPTIN7
